Organism: Homo sapiens
Source: Enrichr library LINCS L1000 Chem Pert
Set type: genes differentially expressed after treatment with a drug or compound
Resource: https://clue.io/

Up-regulated or higher (63):
- ADAR (adenosine deaminase RNA specific)
- AGL (amylo-alpha-1,6-glucosidase and 4-alpha-glucanotransferase)
- AHCYL2 (adenosylhomocysteinase like 2)
- ARHGAP33 (Rho GTPase activating protein 33)
- ARHGAP35 (Rho GTPase activating protein 35)
- ARID4B (AT-rich interaction domain 4B)
- ASMTL-AS1 (ASMTL antisense RNA 1)
- ATP2B1 (ATPase plasma membrane Ca2+ transporting 1)
- BPESC1 (blepharophimosis, epicanthus inversus and ptosis candidate 1)
- BRAP (BRCA1 associated protein)
- C1orf54 (chromosome 1 open reading frame 54)
- CAPRIN1 (cell cycle associated protein 1)
- CAT (catalase)
- CCDC15 (coiled-coil domain containing 15)
- CCHCR1 (coiled-coil alpha-helical rod protein 1)
- CCL25 (C-C motif chemokine ligand 25)
- CD44 (CD44 molecule (IN blood group))
- CEP83 (centrosomal protein 83)
- CLDN7 (claudin 7)
- COL1A1 (collagen type I alpha 1 chain)
- COLEC12 (collectin subfamily member 12)
- COLQ (collagen like tail subunit of asymmetric acetylcholinesterase)
- COX16 (cytochrome c oxidase assembly factor COX16)
- CTSL (cathepsin L)
- DBH (dopamine beta-hydroxylase)
- DBP (D-box binding PAR bZIP transcription factor)
- DLEC1 (DLEC1 cilia and flagella associated protein)
- DNM1L (dynamin 1L)
- DOCK6 (dedicator of cytokinesis 6)
- DYRK2 (dual specificity tyrosine phosphorylation regulated kinase 2)
- EI24 (EI24 autophagy associated transmembrane protein)
- ELAC2 (elaC ribonuclease Z 2)
- EPHA3 (EPH receptor A3)
- ERAP1 (endoplasmic reticulum aminopeptidase 1)
- FUBP1 (far upstream element binding protein 1)
- HBB (hemoglobin subunit beta)
- HESX1 (HESX homeobox 1)
- ICA1 (islet cell autoantigen 1)
- IL13RA1 (interleukin 13 receptor subunit alpha 1)
- INF2 (inverted formin 2)
- KAT7 (lysine acetyltransferase 7)
- KHDRBS3 (KH RNA binding domain containing, signal transduction associated 3)
- KIF22 (kinesin family member 22)
- KIF5C (kinesin family member 5C)
- LLPH (LLP homolog, long-term synaptic facilitation factor)
- LSM14A (LSM14A mRNA processing body assembly factor)
- MLLT11 (MLLT11 transcription factor 7 cofactor)
- MTCL1 (microtubule crosslinking factor 1)
- NFX1 (nuclear transcription factor, X-box binding 1)
- NIPSNAP1 (nipsnap homolog 1)
- NOL3 (nucleolar protein 3)
- PAGR1 (PAXIP1 associated glutamate rich protein 1)
- PMS2P5 (PMS1 homolog 2, mismatch repair system component pseudogene 5)
- PPCDC (phosphopantothenoylcysteine decarboxylase)
- PPFIBP2 (PPFIB scaffold protein 2)
- PRY (PTPN13 like Y-linked)
- RAB3GAP2 (RAB3 GTPase activating non-catalytic protein subunit 2)
- RASGRF1 (Ras protein specific guanine nucleotide releasing factor 1)
- RPA3 (replication protein A3)
- SEC63 (SEC63 protein translocation regulator)
- SYK (spleen associated tyrosine kinase)
- TRIM13 (tripartite motif containing 13)
- UGDH (UDP-glucose 6-dehydrogenase)

Down-regulated or lower (79):
AAK1, ABCC6, ABCC8, AGGF1, ALDH6A1, AMOT, ANAPC5, AP2B1, ATP2B2, ATP6V0C, ATP6V1D, BATF, BNIP3, CCNL2, CDV3, CENPC, CEP290, CIB2, COPS8, CPSF7, CTNNA1, DCAF8, DCUN1D4, DLG1, DNTTIP2,
DUSP3, EDA, EIF4B, EML3, EPRS1, ETHE1, ETV5, FH, FPGS, GABRP, GBP2, GFI1B, GPAA1, GRK6, HAB1, HDC, HSPG2, HUS1, IMPG2, ITCH, ITGA2, KCNA2, KIR3DL1, LAMB4, LIMK2,
LINC01565, MAN2B1, MIF, MTMR8, NALF2, NHLRC2, NRXN2, OPCML, OPRM1, OTUB1, PARP2, PPID, PRKACA, PTPN13, PYY, RAB5A, RETREG2, RPAP1, RREB1, RSU1, SGF29, SLC26A1, SOX11, STX1A, TAF6,
TBP, TMT1A, TRAM2, TSPAN4

Set: CPC006 SKLU1 6H-BRD-K12184916-0.63
